# vorinostat homo sapiens gpl571 gse18544 chdir

Organism: Homo sapiens
Source: Enrichr library Drug Perturbations from GEO 2014
Set type: genes differentially expressed after treatment with a drug or compound
Resource: http://www.ncbi.nlm.nih.gov/geo/

Up-regulated or higher (287):
2610015P09RIK, ABCC5, ADAMTS1, ADAMTS9, ADGRG2, ADNP, AGAP4, AGAP7P, AKAP10, AKAP8L, ALMS1, ANXA10, ASTE1, ATF5, AVL9, BACH2, BANP, BRD9, BTN2A1, C10orf95, C1S, C9orf40, CALML4, CASP4, CCNG2,
CCNT2, CDC25A, CDK10, CDK12, CDK5RAP3, CEBPD, CEL, CENPA, CERS4, CFAP44, CFDP1, CHKB, CHRM3, CHST10, CHTOP, CLASRP, CLK4, CNOT4, COIL, COL3A1, COL5A1, CPSF1, CPT1B, CREBBP, CSNK1D,
CSRNP1, CSRNP2, CTCF, CTSK, CTSO, CUL7, CYTH2, DDIT4, DDX17, DDX31, DGCR8, DHX35, DLG5, DOHH, DUSP3, DUSP4, DZANK1, E2F6, EBLN2, EGR1, EIF5, ERMAP, FAM111A, FANCF, FCGBP,
FLJ42627, FLRT3, FOSL1, FOXM1, FRMD4A, FUBP1, GABPB1, GARRE1, GAS6, GBP1, GINS3, GMEB2, GNE, GOLGA1, GOSR1, GPC1, GTF2H3, H4C4, HAS2, HAUS2, HCFC2, HEATR6, HES1, HIPK2, HLA-E,
HLA-F, HMGA2, HMGXB4, HNRNPL, HSD17B3, ID3, IMPA1, INTS15, INTS6, IP6K2, IRF7, ITFG2, ITGA10, IVNS1ABP, JADE1, JADE2, JRK, JUN, KAT6B, KBTBD4, KCTD7, KLF10, KLF2, KLHL3, KMT5B,
KRCC1, L3MBTL1, LAMB1, LINC00342, LINC01711, LOC100272216, LOC100507331, LOC100509764, LOC100510692, LOC728093, LOC791120, LTBP1, MAFB, MAGI1, MAP2K7, MEPCE, MIER2, MLH3, MPP3, MTERF1, MTMR9, MTRF1, MUTYH, MXD4, MYC,
MZF1, N4BP2L2, NACC1, NCOA2, NCOR1, NEFL, NEIL3, NFYA, NINL, NPFF, NR2F1, NRG1, NSUN3, NUDT7, NUMA1, OXSM, PAN2, PATZ1, PCBP2, PHF11, PHIP, PHLDA1, PIAS3, PLAC9, PLK4,
PLPP3, PLXNA2, POLG, PON2, PPFIBP1, PPIL2, PPM1F, PPP1R10, PPRC1, PRDM10, PRDX2, PRKAB1, PRRC2A, PTPN2, PTS, RAD52, RALGDS, RBBP6, RBM22, RBM39, RBM4B, RBM5, RHOBTB2, RPP38, RSRC2,
RSRP1, RYBP, S100PBP, SAMD4A, SART1, SAT1, SAYSD1, SCYL3, SECISBP2, SEMA4C, SETD4, SF1, SH3TC2, SIAH1, SIM2, SKIC8, SLC1A3, SLC20A1, SLC27A3, SLC35E1, SLF2, SMA4, SMIM7, SMYD2, SOX9,
SPARC, SPNS1, SPRY1, SPRY4, SRSF5, SRSF7, STAT1, SULT1A4, TAF5L, TBC1D3G, TBC1D9B, TG, TGDS, TIA1, TMED1, TMEM87A, TNFAIP2, TNFRSF11B, TNFSF4, TP63, TRIB1, TRIM23, TRIM27, TRIM68, TRMO,
UPF3A, VAPB, VGLL4, VPS37C, WASHC2C, WDR6, WIPF1, WIPF2, WNK1, WSB1, YEATS2, ZBTB1, ZBTB17, ZBTB3, ZBTB38, ZBTB40, ZC3H7B, ZDHHC17, ZFP36L2, ZFP64, ZMYND8, ZNF137P, ZNF16, ZNF160, ZNF202,
ZNF236, ZNF24, ZNF254, ZNF274, ZNF30, ZNF302, ZNF589, ZNF606, ZNF672, ZRSR2P1, ZSCAN9, ZXDC

Down-regulated or lower (395):
ABCA7, EPAS1, BZW2, UBR7, CACYBP, COX5B, PSMA2, NR2F6, CDC42EP3, COX6B1, KLHL7, ARMCX3, VSIG1, PSMB4, SPTAN1, GLRX, BNIP3, EHD1, SPA17, LIMA1, PSMD12, PPP2R1B, CD44, MRS2, ABCD3,
WDR3, G0S2, MYT1L, DYRK2, NARS1, TULP3, CYCS, ZNRD2, HNRNPDL, GSTM3, FABP5, OR7E38P, IGFBP7, SCML1, POLR3G, VKORC1, PEX11B, BMPR1A, FGF9, HAL, PRSS3, PPP3CA, CDC14B, CKLF, GPN3,
AFG2B, ZNF204P, CCDC69, SLC2A1, RGL1, AFTPH, WASL, EIF5B, SLC22A4, RGS10, ANG, NFIL3, BRD3OS, HBB, UBE2G1, IFT25, ATP6V0E1, SLC52A3, ERBB3, HBA2, DAB2, COMMD4, FES, DUSP14, TM4SF1,
DEGS1, CAV2, KIN, PLOD2, RAB26, SOCS2, PPP6C, SCPEP1, GATAD2A, MAPRE2, PDAP1, PRPS1, VPS33B, NR3C1, NEDD4L, KIAA0930, SAP30, C11ORF48, SH3BP4, IGSF1, GRB7, FLAD1, AMIGO2, PAPSS2, LGALS8,
SLC16A3, ZNF713, ASF1A, MAP2K3, MEGF9, SLC9A6, SSX2IP, RACK1, PGRMC2, ARID5B, BCL11A, ELL3, ARHGAP45, GOLGA1, THAP9-AS1, KIF13A, GPRC5A, STEAP1, F2RL1, EFEMP1, CLP1, PPP3CC, GSE1, ENOPH1, SNAPC1,
ANXA7, ST3GAL5, AP2S1, RAB33A, RAB8B, PGM3, CHIC2, DR1, C19orf53, ADA, AVPI1, PARP1, MPC2, WDR12, TNFRSF10B, RIPK2, HELZ, HMGN4, PPAT, BLTP3B, TMEM70, SSBP1, CEP72, KLHDC10, AREG,
CHST7, TUFT1, KDM5B, LYST, PKIA, EPS15L1, FKBP1B, IER5, CDK7, MLLT11, VMP1, ALAS1, ZNF410, BICD2, HEBP1, CSRP2, NFKBIE, LUZP1, MICB, ANKRD27, DBI, EFNA1, DSTN, TXLNG, EPOR,
NPC1, CXCR4, WRAP53, MID1, GORASP2, SNRPA1, STC1, SORD, GLT8D1, RITA1, TJP2, EPB41L4B, SAP30L, CARD10, DHX29, AP1S1, ATP5PB, GTPBP1, MYCBP, HBA1, CCRL2, STAT3, ANKHD1-EIF4EBP3, NPAT, FHL2,
SEC61A2, CSPP1, HIGD1A, COPS2, TTR, TMEM14B, SFN, TMEM51, MRPL13, SKP1, ATP1B1, NALF1, RRAGD, UBE2L3, KPNA6, MCAM, POP7, FOXG1, LIMS1, MYH10, RPS27L, ANXA3, SUMO1, RPS6KA1, CAV1,
TGOLN2, NADK, RABGGTB, FNBP1L, RAB5IF, CMC2, RANBP9, MRPL52, TBC1D25, ADRB2, ITPKC, RARA, ATP5MJ, DAD1, FKBP1A, TPST2, PPP1R7, NDUFB3, IFIT1, PDLIM4, CCNH, SAV1, ARL4C, RNF24, TOR1AIP2,
ARID3B, FDFT1, SDC4, ELOVL5, GATA2, RUVBL1, RAB20, PSMC2, GLIPR1, FAM13A, ZSCAN16, AGFG2, CASZ1, RAP2B, LMCD1, MIEF1, ADORA2B, NIBAN1, LRRC59, PTPRO, TSPAN13, DNAJC6, ENTPD3, PPP1CC, CLGN,
APOA2, GCH1, CNIH4, LPXN, GGCX, BCL10, GLA, SST, GMPR, TMEM97, GPS2, SPATA2L, DSP, VAMP7, GRIA3, PRIM1, LRP5L, MRPL34, EXOSC4, ORMDL2, CFAP20, PLAC8, SECTM1, FTLP3, TBPL1,
OLFM1, JMJD6, TRAPPC4, PEX3, TAOK2, MAGOH, UAP1, CHKA, ZCCHC2, CPT1A, RMND5A, OSER1, MGAT2, TCF4, HSP90AB1, LOC440354, C1QBP, APP, DLC1, CDS2, CALCA, LOC729599, SEC61G, SLC2A14, KRT85,
RBPMS, DHX40, NRG1, LGALS1, CRY1, NOL7, TFEB, GEM, FZD3, NEK1, CDYL, ICAM3, DAAM1, KMT2A, STAU1, ASAH1, RNF43, MAP3K9, CDKN2C, NUDT21, JPT1, ECI2, RNF113A, SLC19A2, CXADR,
UBE2H, HSDL2, PRORP, RHOF, PLAAT3, USP3, PSMB3, SUB1, HADHB, NPM1, PTPN1, EIF3K, VWA5A, SYBU, ORC5, TCEAL9, LOC730107, PXK, AJAP1, SPCS1, KCNS3, ISCU, MEAK7, SLIRP, TBCC,
CKS2, MMD, FOXA1, DYNLT1, DPM3, PSENEN, EZR, SPRING1, TJP1, JARID2, ISG20L2, SRP72, RIOK3, EIF3M, NUDT4, TUSC2, PELO, CDR2, TAGLN3, ZCCHC14

Study: GSE18544
